Organism: Homo sapiens
Source: Enrichr library Proteomics Drug Atlas 2023
Set type: proteins whose abundance changes after treatment with a compound
Resource: https://www.nature.com/articles/s41587-022-01539-0

Up-regulated or higher (142):
ABCC9, ACTN1, ACTN4, ADAM21, ADAT2, ADCY10, ADIRF, AKT1S1, ANKRD39, AP1S2, ATP6V1F, BAG6, BICRAL, CAPN15, CBLC, CCN3, CCT2, CCT8, CDC26, CDC42EP3, CDK18, CEP152, CES2, CFAP410, CLGN,
CLIC1, CNEP1R1, CNNM1, COA4, COPRS, COX4I1, COX5A, COX7A2, CRTC3, CYP24A1, DDX39B, DDX3X, DEDD, DES, DNAH6, DSTYK, DUSP5, EIF5A, ELK3, ENO1, EVA1C, FAM161A, FAM185A, FANCL, FCHSD2,
FEN1, FKBP1A, FLNB, GALNT11, GAPDH, GAS6, GKAP1, GTF2IRD1, H2AZ1, H3-3A, HAUS1, HES1, HGH1, HMGB1, HRAS, HSPA8, ICAM1, IER5L, IL10RB, ITGA3, ITGB3BP, JUN, KIZ, KPNA5, LDHA,
LTN1, MCFD2, MED25, MEX3A, MRFAP1, MRPL50, MSX1, MXRA7, NEU1, NOVA1, NRBP2, PAFAH1B2, PIP, PIP4P2, PLEKHG6, PLEKHH2, POLR3K, PPP2R5C, PRKCE, PTMA, PTMS, PTPN21, PTRHD1, PXYLP1, RAD52,
RAD54L, RAMAC, REST, RETREG2, RFXAP, RGS19, RPL13A, RPL14, RPL22L1, RPL7, RPS16, RPS23, RPS7, RTN4R, S100A3, SELENOI, SHFL, SINHCAF, SKIL, SLC49A4, SNRPD1, SRRD, STMN1, SYNGAP1, TIMM22,
TIMM8B, TMEM237, TNFAIP3, TRMT11, TSPAN4, TTLL4, TYSND1, UBR7, VAV1, VIM, WSB1, ZDHHC6, ZFYVE28, ZNF136, ZNF584, ZNF618, ZNF805

Down-regulated or lower (144):
AADAT, ACSM3, ADAP2, ADCK5, AKTIP, ANXA6, ARFRP1, ARL6IP6, ATG4A, B3GALNT1, BAD, BAZ2B, BBS4, BHLHE40, C4BPA, CACNB3, CALU, CCDC15, CCNE1, CCPG1, CDX2, CENPT, CHST3, CLDN3, COL5A1,
COMTD1, DALRD3, DDX46, DENND3, DENND5A, DNAH9, DRC4, DSCAM, EMC10, FAM241A, FAM3A, FAM53C, FAU, FBXL15, FBXO34, FGA, FGFR4, FZR1, GALNT18, GPATCH4, GPN2, GUCD1, H1-4, HMGN4, HMOX1,
HOXB8, HSCB, ICOSLG, IFT43, KIAA0232, KIAA1217, KLF10, KLF13, KLF5, KLHDC8B, KRAS, LPIN1, LRP1, LYST, MAP2, MNT, MPZL2, MRPL34, MRPL35, MSLN, MTRES1, NDFIP1, NKAP, NKAPD1, NPDC1,
NUDT14, OPA3, OTC, PARP16, PDE2A, PDIA4, PECR, PIAS3, PIM3, PITPNM1, PKD2, PLD6, PLEK, POLL, PRF1, PSEN2, QTGAL, RAP1GAP, RBM41, RFFL, RGP1, RNF130, RNF149, RNF170, RNF6,
RNF8, SCAF1, SCAND1, SCRN3, SEC11C, SESN1, SIPA1L2, SLC1A4, SLC2A13, SLC38A9, SLC61A1, SNX33, SOX13, SPIRE1, STC2, TCOF1, TCTN2, THUMPD2, TM2D3, TMEM126B, TMEM160, TMEM222, TMEM87B, TMEM9B, TNFRSF10D,
TNS1, TP53, TSPAN5, TTC3, TTC39A, UBXN8, VCF1, VWA5A, XRCC5, YBEY, ZBTB38, ZCCHC14, ZNF124, ZNF320, ZNF354B, ZNF414, ZNF611, ZNF77, ZSCAN21

Set: Osilodrostat
